Organism: Mus musculus
Source: Enrichr library RNAseq Automatic GEO Signatures Mouse
Set type: genes differentially expressed between conditions of a GEO RNA-seq study

Up-regulated or higher (250):
1700064H15Rik, 9130008F23Rik, Ackr4, Acot1, Acot7, Acsl1, Acss1, Adcy5, Adgrg2, Adora2b, Ahnak2, Ak7, Akr1b8, Aldoc, Alox5, Alox5ap, Mak, Anxa10, Hap1, Apobec2, Apoo, Por, Arg2, Arl6, Avil,
Azin2, Basp1, Bbox1, Bend5, Bin1, Bmx, Bnip3, Bola3, Ca4, Ca7, Capn13, Casp6, Casq1, Cavin4, Cbr3, Ccdc28b, Ccnj, Cela1, Cemip, Chchd10, Chi3l1, Ciapin1, Ciart, Cib2, Ckb,
Clhc1, Clvs2, Cma2, Col15a1, Cox7a1, Coxfa4l3, Cpa3, Cpvl, Cwh43, Cyp11a1, Cyp2c29, Cyp2c38, Cyria, Dclk1, Decr2, Dgki, Dhrs1, Dlat, Duoxa2, Eci2, Egln3, Eid1, Eif4ebp3, Elp4, Epgn,
Ethe1, Etnk2, Etv4, F930017D23Rik, Fabp1, Fads2b, Fam167a, Fbln2, Fcer1a, Fer1l4, Fezf1, Ffar3, Fkbp5, Fndc10, Folr1, Fut2, Fzd2, Gata2, Gcnt1, Gfi1b, Glmn, Gm10384, Gm13882, Gm14295, Gm14305,
Gm14419, Gm29617, Gm29797, Gm4149, Gm4459, Gm4952, Gm5977, Gm7676, Gm9797, Gml, Gna14, Gng13, Got1, Gpr27, Gpx2, Grid2, Gsdmc, Gsdmc2, Gsdmc3, Gsdmc4, Gsdmcl-ps, Gsdmcl2, Gstm3, Gstm7, Gvin1,
Hck, Hes6, Hmgcs2, Hmx2, Hoxa4, Ifitm1, Ifitm3, Ifitm6, Il25, Il33, Il9r, Ildr1, Inpp5d, Irag2, Itprid1, Kcna7, Kcnj16, Kctd12, Rbp2, Kirrel3, Krt15, Krt23, Krt27, Ltc4s, Ly6g6d,
Ly6g6f, Matk, Mboat2, Mcpt1, Mcpt2, Mcpt4, Mcub, Mettl5, Mlip, Mmp14, Mrps30, Ms4a2, Mt2, Ndrg1, Ndrg2, Ndufaf4, Nkain1, Nolc1, Npb, Nrgn, Nxpe2, Ociad2, Or11h4, Pcdh20, Pcsk6,
Pea15a, Pfkm, Pgam1, Phgdh, Phlda2, Pik3c2g, Pik3cg, Pik3r5, Pla2g4a, Pla2g4c, Plcb2, Plcg2, Plekhs1, Pmm1, Pou2af2, Pou2af3, Pou2f3, Ppp1r14c, Prdm13, Prr11, Prss35, Ptgs1, Ptpn6, Pygl, Rac2,
Rbp1, Reep5, Rgcc, Rgs13, Rgs19, Rims4, Rnase6, Sbsn, Scpppq1, Sema4c, Sema7a, Serpini1, Sfrp5, Sh2d6, Sh2d7, Siglecf, Skap2, Slc18a3, Slc2a2, Slc45a3, Slc4a8, Smo, Smpx, Snrnp25, Spib,
Sprr2a2, Sprr2a3, Sprr2b, Srpx2, Stard5, Sucnr1, Me1, Tmeff1, Tmem116, Tmem121, Tmem132a, Tmem176a, Tmem176b, Tmem229a, Tmem74b, Tnk2, Trpm5, Tspan6, Tuba1a, Tubb2b, Uqcc5, Vav1, Vmn2r26, Vwa2, Zfp428

Down-regulated or lower (250):
1700063K16Rik, Agr2, Ang4, Ang5, Aplp1, Apol9a, Apol9b, Aqp3, Armcx3, Arx, Asb18, Asic5, Atoh1, AY761184, Bambi, Barx2, Bcas1, Bhlha15, Capn9, Cavin3, Cbfa2t3, Ccdc80, Ccl6, Ccl9, Cdc42ep3,
Ceacam20, Celf3, Ces1c, Chgb, Chrm1, Chrnb4, Chst4, Clca1, Clca4a, Cldn4, Col1a2, Col3a1, Col6a1, Col6a2, Copz2, Creb3l4, Crim1, Gip, Cubn, Cxcl13, Cxxc5, Cyp1b1, Cytip, Dab1, Dcn,
Defa-ps1, Defa-ps10, Defa-ps17, Defa-ps18, Defa-ps4, Defa-ps5, Defa-ps6, Defa-ps7, Defa-ps8, Defa17, Defa2, Defa20, Defa21, Defa22, Defa23, Defa24, Defa25, Defa26, Defa27, Defa28, Defa29, Defa3, Defa30, Defa31, Defa32,
Defa33, Defa34, Defa35, Defa37, Defa38, Defa40, Defa41, Defa43, Defa5, Dio1, Eef1akmt3, Elavl4, Ern2, Etv1, Fam151a, Fcgbp, Fer1l6, Fev, Ffar2, Fhl1, Fkbp11, Fndc1, Fndc3b, Frmd3, Galnt5,
Gas1, Gcg, Gfi1, Gfra3, Ghr, Ghrl, Gm10157, Gm14324, Gm379, Gm6900, Gnao1, Gng4, Grpr, Habp2, Hba-a1, Hba-a2, Hbb-bs, Hbegf, Hepacam2, Hgfac, Hpd, Hsd3b3, Id4, Ido1, Igf2,
Igsf21, Insm1, Irak3, Isl1, Itgb5, Itln1, Klhdc8a, Krt4, Krt79, Lbh, Lhfpl2, Loxl1, Lrrc26, Ly6m, Lyz1, Lyz2, Map1b, Mep1a, Mgp, Mmp7, Mptx1, Mptx2, Mtrnr2l7, Muc2, Mymx,
Naaladl1, Nckap5, Neurod1, Neurog3, Nos2, Npc1l1, Nts, Nucb2, Nudt4, Nupr1, Olfm1, Or51e1, Pax4, Pcdh19, Pcsk1, Pcsk1n, Pdzk1, Peg3, Pla2g2a, Pla2g2f, Plb1, Plcb1, Pnliprp2, Rbp7, Pyy,
Ramp1, Rapgef3, Rasd2, Reg1, Reg3a, Reg3g, Reg4, Rep15, Retnla, Retreg1, Cck, Rpl30-ps1, Samd5, Scg2, Scg3, Scg5, Scgb2b17, Scgn, Scn3a, Sct, Serpina1a, Serpina1b, Serpina1c, Serpina1d, Serpina1e,
Serpina3n, Serpinb2, Serping1, Serpinh1, Slc12a8, Slc17a4, Slc34a2, Slc35d3, Slc38a4, Slc52a3, Slc5a8, Slpi, Smim5, Sparc, Spats2l, Spdef, Spink4, Sstr1, St3gal1, Stxbp1, Stxbp5l, Sval1, Syt7, Sytl2, Sytl5,
Tac1, Tent5a, Tex15, Tff3, Tgm5, Themis3, Thsd7a, Timp1, Tmem108, TMEM28, Tmigd1, Tmt1b, Tnfaip8, Tnfrsf19, Tph1, Tppp, Tpsg1, Tram2, Trp53inp1, Trpm6, Ugt2b5, Vldlr, Vwa5b2, Wnt3, Zg16

Gene list: Wt Atohko Ileum Antibiotics GSE145828 1
Study: GSE145828
